Set: pancreatic ductal adenocarcinoma DOID-3498 mouse GSE61412 sample 698
Species: Mus musculus
Database: Enrichr library Disease Perturbations from GEO
Study: GSE61412
Set type: genes differentially expressed in disease samples or models against controls
Resource: http://www.ncbi.nlm.nih.gov/geo/

Up-regulated or higher (377):
2310057J18Rik, 4833422C13Rik, A2m, Adamdec1, Adamts12, Adamts4, Adgrg7, Adgrl3, AF357355, Akr1b8, Aldh1a3, Ankrd1, Anln, Anxa1, Anxa10, Anxa2, Anxa3, Anxa8, Aoc1, Areg, Arg1, Arhgap42, Asz1, Atp10b, Atp6v0d2,
Bin2, Bmp1, Bmp2, Bub1, C1qc, C3ar1, Ca13, Ca2, Capg, Ccl17, Ccl6, Ccl9, Ccn1, Ccn2, Ccna2, Ccr1, Ccr2, Ccr5, Cd109, Cd33, Cd38, Cd44, Cd52, Cd53, Cd84,
Cdh11, Cdh17, Cdh2, Cdh6, Cdkn2b, Cep170, Cfh, Cfi, Cftr, Ch25h, Chil3, Chl1, Chst11, Cideb, Cldn18, Cldn2, Cldn4, Cldn6, Clec4e, Clec4n, Clec5a, Clec7a, Cnksr2, Cnn2, Col10a1,
Col12a1, Col1a1, Col1a2, Col8a1, Coro2a, Coxfa4l3, Crisp1, Csf2rb, Csf2rb2, Ctla2a, Ctse, Ctss, Ctxn1, Cwh43, Cxcl14, Cxcl16, Cybb, Ddah1, Dkk2, Dpep2, Dpysl3, Dusp4, Dusp6, E030011O05Rik, E2f8,
Ear1, Ear10, Ear12, Ecm1, Ednra, Egln3, Lbp, Epha2, Epha3, F2r, F2rl1, F3, Fam78b, Fbln2, Fcer1g, Fcgr2b, Fcgr3, Fcgr4, Fhl3, Fkbp10, Flna, Fn1, Fscn1, Fxyd5, Fzd1,
Gabrp, Gcnt2, Gcnt3, Gjb3, Gkn1, Gkn2, Gkn3, Gm3002, Gm3636, Gm5150, Golm1, Gprc5a, Gpx2, Grem1, Gsap, Gsta4, Gzme, H19, Has2, Havcr2, Hbegf, Hmga2, Hmgcll1, Ier3, Igfbp3,
Igfbp4, Igh-VX24, Ighv1-26, Ighv1-72, Ighv3-6, Igk-V28, Igkj1, Igkv1-117, Igkv1-135, Igkv10-96, Igkv4-59, Igkv4-80, Igkv6-15, Igkv9-120, Igsf6, Il1a, Il1b, Il1rl2, Il1rn, Il33, Il4ra, Il6, Inhba, Itga2, Itga5,
Itgam, Itgax, Itm2a, Ivl, Jchain, Kcne3, Kcnn4, Kif23, Klra4, Krt7, Lacc1, Lamc2, Laptm5, Lcn2, Lepr, Lgals6, Lgmn, Lilrb4a, Lilrb4b, LOC100038947, LOC435333, LOC637260, Lox, Lpcat2, Lratd1,
Ltbp2, Ly6d, Ly86, Lypd8, Lypd8l, Mab21l4, Map1b, Map3k20, Masp1, Mboat1, Lpcat4, Mcpt1, Mcpt2, Mcpt8, Mir100hg, Mir181b-1, Mir223, Mir377, Mir382, Mmd, Mmp10, Mmp12, Mmp13, Mmp14, Mmp2,
Mmp7, Mmp9, Moxd1, Mpeg1, Mrc1, Ms4a4a, Ms4a6b, Ms4a6c, Ms4a6d, Ms4a8a, Msln, Msn, Msr1, Mtmr11, Muc17, Muc2, Muc5ac, Muc6, Myof, Ncam1, Nckap1l, Ncs1, Neto2, Ngf, Nkain1,
Nkd2, Npl, Npnt, Nptx1, Npy, Ear2, Nrg1, Nrk, Nt5e, Olfm4, Olfml3, Olr1, Onecut2, Or2y7, P4ha3, Palld, Parp8, Pcdh7, Pdlim7, Pglyrp1, Phldb2, Phxr4, Piezo2, Pilra, Pilrb1,
Pir, Pak1, Pla2g4a, Pla2g7, Plac8, Plat, Plau, Plaur, Plek, Plekha2, Plin2, Plod2, Pls3, Plscr1, Pmepa1, Postn, Prl2c3, Prrx1, Ptgs2, Ptprn, Pxdc1, Pxdn, Pzp2, Rab31, Raet1a,
Raet1b, Rasgrp1, Rdh10, Rnase2a, Runx1, S100a10, S100a6, Saa3, Samd5, Sema3a, Sla, Serpina3n, Serpinb5, Serpinb6b, Serpine1, Sfn, Sfrp1, Sh2d1b1, Sh3kbp1, Sh3pxd2b, Shisa6, Slc14a1, Slc20a1, Slc25a24, Slc26a9,
Slc39a4, Slc4a11, Slc4a4, Slit2, Sox11, Spi1, Sprr1a, Sprr2a1, Sprr2a2, Sptssb, Srpx2, Stc1, Sting1, Stmn2, Stom, Stra6, Me1, Tfec, Tff1, Tgfbi, Thbs1, Thbs2, Thbs4, Thy1, Timp1,
Tlr13, Tlr8, Tmem45b, Tmem54, Tmsb10, Tnc, Tnfaip2, Tnfrsf22, Tnfrsf23, Tnfsf18, Tnfsf8, Tnip3, Tns4, Trem1, Trf, Trgv6, Tspan8, Tubb2b, Tubb6, Tyrobp, Vcam1, Vcan, Vsig1, Vtcn1, Wfdc2,
Wnt5a, Zfp57

Down-regulated or lower (223):
Bhlha15, Gcg, Mthfd2, Gm8096, Klk1, Gamt, Fbxo16, Cela1, Fut1, Lgals12, Sostdc1, Tmed6, Klk1b24, Pnliprp2, Cabp2, Slc30a2, Scg3, Itih2, Cldn8, Ptprn2, Nudt22, Try5, Klk1b21, Lypd6, Pah,
Ggt1, Rcan2, Ntn1, Try10, Sycn, Klk1b11, Hamp2, Sstr2, Ins1, Shisal1, Egf, Nucb2, Arhgdig, Mecr, Cth, Pecr, Nr5a2, Zg16, Nr0b2, Gls2, Tent5c, Sntb1, Gcat, Lcat, Nphs1,
Homer2, Rbpjl, Rragd, Cckar, Bckdk, Derl3, Cela2a, Amy2a5, Itih4, 1810009J06Rik, Pycr1, Il22ra1, Egfbp2, Thrb, Iapp, Tlcd4, Reg3a, Cela3b, Grpr, Chac1, Chrm3, Lrrc7, Brsk2, Slc7a8, Ces1d,
Prss1l, Pnlip, Chga, Nup62cl, Chchd10, Gp2, Ctrc, Prss2, Aldh1a7, Gstm1, Tdh, Fkbp11, Aldh1l2, Gstm7, Fam13a, Tcea3, Clps, Cbs, Fetub, Cyp39a1, Aqp8, Klk1b8, Angptl1, Pm20d1, Adhfe1,
Reg3d, Cracdl, Myo16, Slc6a9, Vaultrc5, Ctrl, Pla2g1b, Klk1b3, Amy1, A1cf, Sardh, Klk1b7-ps, Prss1, Ptf1a, Adm2, Cpn1, Spink1, Mknk1, Rnase1, Slc41a1, Cpb1, Serpini1, Acacb, Ehhadh, Vipr2,
Sdr9c7, Mkx, Rab3d, Dusp26, Hid1, Ca3, Cdo1, C1rl, Mat1a, G6pc2, Ttyh1, Slc38a3, Unc5a, Amy2a4, Akap19, Klk1b5, Pdia2, Ero1b, Sec14l4, Hibch, Klb, Extl1, Prom2, Mei4, Elapor1,
Pnliprp1, Gnmt, Smim38, Cela3a, Copz2, Rab26, Aldh6a1, Gjb2, Edem2, Slc25a35, Serpini2, Sst, LOC100504608, Abcb6, Cyfip2, Serpina10, Prdx4, Prss8, Rap1gap2, Foxp2, Chst2, Erp27, Paip2b, Aqp12, Acvr1c,
Cel, Prss3b, Nat8f1, Bmp3, Ranbp3l, Rab39b, Cpa2, Klk1b4, Pbld1, Gabra4, Dhtkd1, Ttr, Vtn, Tmed11, Coq8a, Ahcy, Gm5409, Ggh, Kyat3, Nupr1, Slc7a3, Cldn10, Klf15, Ces1e, Sel1l,
Tmem184a, Aass, Cuzd1, Slc38a5, Hsd17b13, Rnf212, Qsox2, P2rx1, Susd2, Hapln4, Prss3, Try4, Tmem97, Bckdha, Slc39a5, Arfgef3, Syne4, Dtx1, Edaradd, Asns, Gal, BC022713, Slc16a5
